Organism: Homo sapiens
Source: Enrichr library LINCS L1000 Chem Pert
Set type: genes differentially expressed after treatment with a drug or compound
Resource: https://clue.io/

Up-regulated or higher (48):
ADARB1, ADH5, AK2, AKR1B1, ARHGAP33, ARHGAP35, ARL6IP1, ATP1A1, ATP2B1, ATP6V0C, BAHCC1, C5, CCL25, CD4, CDH3, CENPS, CEP72, COQ8A, DCAF11, DLEC1, DMWD, DYNC1LI2, EN1, EPOR, ERBB3,
FAM234B, FGF14, FOSL2, GDI2, GLI2, HNRNPAB, HNRNPH2, IFNA2, IL15, IPO9, JUN, KANSL2, LDLRAP1, MAIP1, NRP2, PSORS1C2, PYY, SLC5A6, TBC1D1, TNK2, TRPM3, YME1L1, ZNF83

Down-regulated or lower (18):
- ALDH9A1 (aldehyde dehydrogenase 9 family member A1)
- ATG12 (autophagy related 12)
- ATP6V0A2 (ATPase H+ transporting V0 subunit a2)
- ATP6V0E1 (ATPase H+ transporting V0 subunit e1)
- BABAM2 (BRISC and BRCA1 A complex member 2)
- CASQ2 (calsequestrin 2)
- CCL22 (C-C motif chemokine ligand 22)
- CD84 (CD84 molecule)
- CDK4 (cyclin dependent kinase 4)
- CTNNA1 (catenin alpha 1)
- DAXX (death domain associated protein)
- DECR2 (2,4-dienoyl-CoA reductase 2)
- ERBB2 (erb-b2 receptor tyrosine kinase 2)
- KEAP1 (kelch like ECH associated protein 1)
- MELK (maternal embryonic leucine zipper kinase)
- MOG (myelin oligodendrocyte glycoprotein)
- STAMBP (STAM binding protein)
- VCP (valosin containing protein)

Set: CPC006 HEPG2 6H-ci 976-80.0
